Gene set: CPC006 SW948 6H-quinine hemisulfate salt monohydrate-10.0
Species: Homo sapiens
Database: Enrichr library LINCS L1000 Chem Pert
Set type: genes differentially expressed after treatment with a drug or compound
Resource: https://clue.io/

Up-regulated or higher (25):
AFF1 ANK2 AP2S1 ASAH1 BRAP CAPN10 CCND2 DIMT1 DOCK6 IL17RC IMPDH1 KIF20A LMF2 MAPRE3 MEAK7 NEMP1 OGT OR10J1 PDLIM4 PGGHG PRNP PRR5 SNHG20 THAP12 VAMP2

Down-regulated or lower (25):
GMFB, ESRRA, EXTL1, DSG2, ETHE1, CNOT6, NAXD, BNC2, EAF2, CHIC2, CETN3, BZW1, AP3S2, IGF2BP2, DUSP4, CRIPT, ATRAID, DDO, ACTG1, BATF, ADGRE5, AMZ2, CAPG, IL1R1, CERS4
